RBM38 siRNA  GSE32301 mcf7:486
Homo sapiens, Enrichr library MCF7 Perturbations from GEO

Study: GSE32301
Set type: genes differentially expressed in MCF7 cells after a perturbation
Resource: http://www.ncbi.nlm.nih.gov/geo/

Up-regulated or higher (227):
TMEM150A, RINL, TMEM63B, GLIPR1, TRAPPC2B, PTGER2, MIR520H, SLC2A6, SAMTOR, RCE1, CHCHD10, BPNT1, SCNN1G, RAB3IL1, RELL2, SNCG, SOX1, MIR429, QPRT, ELAC2, EMP1, GLMP, RPRM, GRAMD4, TENT5B,
BBLN, PRR15L, NXPE3, MAPRE3, VPS18, PDZD7, MTMR11, SMIM29, PHYH, FXYD4, CDRT15P1, FGFR4, SLC4A2, GOLT1A, KIF3A, CDC25B, RAB29, SUSD2, PCGF1, SHD, NR1H3, C8A, PLEKHH2, DTX3, KLHL4,
MIR646HG, KCNN4, TMEM160, TMEM205, EVA1B, FAM25A, CSTB, GPER1, AEBP1, MMP9, RAB3D, SAT2, TMEM120A, RHPN2, ABCA12, KRT82, LRFN4, MCF2, SLC45A4, CA5B, CCDC83, KCNJ13, MUCL1, PDCD1LG2, DDC,
PHLDA2, PLPP7, PRRT3, ZBTB46, BNIPL, RAMAC, SCML4, SP5, GAMT, TRAFD1, TBCB, C1QC, TUBG2, GPNMB, ADIRF, VIPR1, BRD3OS, LMLN, MTSS1, PECR, SPATA24, SNRPD1, SLC38A6, ZC3H6, HSPA1L,
SLC22A25, FGFRL1, CALCRL, GALM, BDH2, TMEM119, CCL25, HSD17B14, TKT, SREBF1, UROS, SNORA16B, CNOT9, CA11, TMT1A, ASMTL, C1orf198, APH1B, TUBA4A, RHOB, LY96, CXorf38, ZNF225, TTC9, TUBB3,
GRK7, PMP22, FSTL1, LINC01599, GJB4, ENPP5, CERS4, C18ORF21, DOK4, TOP1MT, CDNF, SLC27A1, GCAT, PROM2, COMMD2, RHD, NOL3, SUMF2, CCNP, SH3PXD2A, RAB26, PKM, MYL5, HPGD, NSMF,
RIT2, RRAGD, SYT16, CBX1, KRT40, PNRC1, UGT2B15, MANCR, CKB, CLCA2, CEMIP, MEAF6, CCDC183, ALDOC, RILPL2, SFXN3, SECISBP2L, FBXL4, LOC100129148, KIF3C, CTSS, MICAL1, S100A2, SNX25, MB,
BIK, SNAPC2, PANX2, PRND, SLC2A8, HYI, CDS2, PI3, RAB11FIP2, NTF3, ASB9, TM7SF2, KIF1C, GCNT3, PHYHIP, PFKM, RHOV, DPPA4, RND1, SCGN, HSPE1, GNPDA1, SLC4A11, MYBBP1A, CCDC9,
TTYH1, ROGDI, RAC3, MAP3K12, TMEM88, LCN6, FST, CERK, HES2, HDHD3, DUSP23, ESPN, SELENOM, PRRT1, PUS10, FZD9, KLK12, MIR92B, ATCAY, CACNA1F, WNT3, LIX1L, B3GAT3, KIFC2, FHL1,
ANKRD39, ENTPD8

Down-regulated or lower (373):
TUBE1, CCN5, TAPBP, KIF24, TRANK1, SNAI2, BTNL9, GNS, NUDT3, FAM20B, DKK4, REEP4, ATP6V1B2, KRTAP5-6, ACTN4, RPN2, USP18, PRC1, CLMB, PHGDH, HEG1, TMT1B, NEDD8, MDK, AGO1,
SLC48A1, IFI6, NTAQ1, UBE4B, TMEM216, EBAG9, SMYD2, NT5E, DNASE1L3, TXNDC12, UBE2F, FCER2, ZNF706, MXD3, ASAP1, COL3A1, FOXN4, CANT1, STC2, PBX3, EHD1, DDX24, VLDLR-AS1, KRT13, F2RL1,
AP3B1, ZNF512, CEBPG, SPATS2L, RAD51AP1, MYH10, SH3RF2, ISG15, SLC16A2, CXCL12, NDC80, DVL3, PDLIM1, CCL5, CST6, SLC25A43, STBD1, KIF4A, TLCD3A, EIF4B, MRPL17, ABLIM3, TPBG, CLN6, TFPI,
STXBP5, SRPRA, TDG, RNF10, DPAGT1, PSTPIP1, PDXP, H2BC21, RACGAP1, GOLT1B, SLC1A6, GNG12, DKK1, PARP12, MFRP, RALB, ADM2, SPINK13, RPL28, PRKCA, SPRING1, OR4D5, MYD88, NUP62CL, MLEC,
GBP5, ULBP1, CDR2, UPK2, PTBP3, PARP14, SMAP2, COBLL1, TOP2A, SIGLEC10, GPAM, RBCK1, MIR654, SASH1, PRRX2, SHMT2, ADISSP, H3C15, ELF4, BCAT1, ASPM, KCNK5, ZNF362, WFS1, PIGK,
H3C2, FANCI, EFCAB14, DIO2, LAPTM4B, LPP, STAT5B, SLC35A4, RASGRP1, ARC, PLOD3, FAM234A, RTL8C, ADGRF4, TENM4, ADCY3, ASF1B, ERLEC1, ANO6, MAP6D1, DHCR24, SNORD95, H2BC1, UCN2, FRAS1,
CXCL16, RPE65, ATP6V0D1, TXNIP, NSF, ZFP36L2, GFRA1, TMED5, PACS1, CREB3L2, PPP1R11, CAMKMT, CENPE, CEBPB, NAT10, SCARNA13, ARF3, DHRS2, LMX1A, RCC2, UBE3B, TMEM254, CA12, USB1, PGCKA1,
SLC6A6, LAMP2, TK1, IVNS1ABP, MSANTD3, CENPK, REEP5, KRTAP8-1, UGT1A6, CLDN1, PLAAT4, INSL3, PSKH1, NDRG3, VAT1L, PIGS, MAPRE2, HMMR, IQSEC3, CELSR2, TPGS2, SDHAF2, PMEPA1, ERMP1, PSG9,
WDR77, IGFBP4, HMCN1, ZPLD1, CEP55, HSP90AB1, BASP1, PSMD10, RC3H2, SHCBP1L, NKAIN1, CACNG4, CD3E, ISCA2, ATP9B, SCARNA9, IGFBP2, USP11, NXPH4, EIF4E3, LINC01291, TGM2, DEFB121, RBM24, SRF,
ATP1A2, PSME3, NUP188, TRPC6, SKAP2, SLC25A10, RBPMS2, ADORA2B, ATP6V0E2, PPM1E, CDCA8, TRH, NPTXR, TMEM43, PRXL2B, TSPAN6, ABCA3, CCND1, KRTAP5-2, YIPF1, CAVIN1, ATP6V0A1, CXorf58, RNF145, SNORD108,
ABHD14B, CPXM2, THTPA, AIF1L, GSG1L, GPR88, ACTG2, ITPRIP, STARD3NL, MORN4, STOM, UNC5B, PPP1CC, EOMES, HASPIN, RAPGEFL1, LOC100130745, OR8G5, GOT1, KCNK2, NIPSNAP3B, FTL, CALM3, P4HB, NRCAM,
VMA21, OR7E37P, PAQR3, GABRA4, POMT2, HNRNPA0, ACKR3, PLAC1, ACER3, IFITM1, EGFL8, PHLDA1, TEAD2, EPDR1, LZTFL1, TM9SF4, SCIN, ASB13, CHURC1, GGH, HTR3E, BZW2, TTK, GRINA, ENC1,
ADIPOR1, OXA1L, FLNA, SCUBE2, ANXA3, CCDC82, BACC1, NBL1, IFIT2, EPRS1, COL6A4P1, UPK1A, ANXA1, JPH1, DNAJC9, CAV2, PSG4, TMEM54, RHOBTB3, COPZ1, GTF3A, CROT, ATF6, JOSD1, MND1,
TENT5A, BACE2, MPHOSPH10, KRT80, DERL1, IGFBP5, HSPB8, ASIC1, SYBU, HTRA1, CAV1, STK38, PHB1, TST, CDCA3, AGR2, GRWD1, SOX10, MNS1, H2AC25, DEPTOR, APEX2, KCNK15, SORT1, PRSS23,
HDGF, MBD6, AURKB, THBS1, SLC7A1, PDLIM7, CTPS1, XK, OAS2, EFEMP1, SMAP1, TAP1, DCAKD, STX12, PCGF2, MYC, GARS1, CRISPLD1, SFXN2, TSKU, AGR3, ECE1, ELL2
